# Chlorobenzene-500 mg/kg in CMC-Rat-Heart-1d

Organism: Rattus norvegicus
Source: Enrichr library DrugMatrix
Set type: genes differentially expressed in rat or human cells and tissues after a compound
Resource: https://ntp.niehs.nih.gov/drugmatrix/

Up-regulated or higher (296):
Abcf2, Abra, Acadl, Acadvl, Acat1, Acss2, Actn2, Actn3, Adamts1, Afg3l2, Agl, Auh, Aifm1, Aldh6a1, Alpk3, Amfr, Ampd1, Anp32e, Apoe, Araf, Arl2bp, Arl8b, Arrdc2, Atf3, Atp2b1,
Atp5f1a, Atp5f1c, Atp5mc3, Bag3, Bin1, Btf3, Btg2, C1qc, Ca3, Cacna2d1, Cacng1, Calm3, Camk2b, Casq1, Ccl2, Ccz1, Cd36, Cdkn1c, Cdv3l1, Cebpd, Cept1, Ciapin1, Cipc, Cisd1, Ckm,
Clic2, Clpx, Clta, Coa5, Commd8, Cops9, Coq10a, Cs, Csde1, Csrp3, Cul3, Cxcl10, Cxcl9, Dcn, Ddit4l, Depp1, Dgat2, Dnaja2, Dscc1, Dync1i2, Ece1, Eef1b2, Eef1g, Eif3h, Eif4ebp1,
Emc3, Enc1, Erlec1, Etf1, Etfb, Fam162a, Fgl2, Fhl1, Fos, Gabarap, Gadd45a, Gbe1, Gbp2, Gfpt2, Glul, Gpcpd1, Gpx3, Hadh, Hadhb, Herpud1, Hibadh, Hmox1, Hopx, Hrc, Hspb6,
Hspb7, Ifit2, Ifit3, Ifrd1, Irf1, Irf7, Irf9, Irgm, Ivd, Ivns1abp, Klf9, Klhl41, Klhl5, Kpna3, Lamp2, Lamtor2, Ldaf1, Ldb3, Lgals3, Lgals3bp, Lgals8, Lmcd1, Lmod2, LOC100125365, LOC100910973,
LOC120101643, LOC685548, LOC690109, Lrg1, Luc7l2, Lyve1, Lyz2, Marchf6, Mdh2, Mfge8, Mgp, Mllt3, Mpc1, Mrfap1, Mrpl16, Mrps12, Mrps35, Mustn1, Mybpc1, Mybpc2, Mybph, Myl11, Mylk2, Mylk3, Myot,
Mypn, Nap1l4, Napa, Ndufa10l1, Ndufa3, Ndufb5, Ndufb7, Ndufs2, Nme2, Nnt, Nol3, Nomo1, Npm1, Nr0b2, Oas1k, Optn, Osgin1, Oxr1, Pacc1, Pacsin3, Palm2akap2, Park7, Parp14, Pcbp1, Pde4dip,
Pdk2, Pdk4, Pdlim3, Penk, Per1, Perp, Pfkfb1, Pfkm, Pgk1, Pgm1, Phkg1, Phlda1, Phospho1, Plaat3, Pmpca, Pnpla2, Ppp1r3c, Ppp2cb, Psenen, Psma4, Psma5, Psmb10, Psmb4, Psmb9, Psmd2,
Psmd4, Psme2, Psme4, Ptp4a3, Ptpn11, Rab21, Rad23b, Ramp2, Rbm8a, Rere, Retreg1, RGD1309362, Rhoa, Rnase4, Rnasek, Rnf10, Rnps1, Rpl23, Rpl29, Rps20, Rps3a, Rps8, Rraga, Rsad2, RT1-Da,
Rtn2, Rufy1, Samd9, Sar1b, Scn1b, Sdhb, Selenow, Serf2, Sesn1, Sh3bgr, Sik1, Six1, Slc16a3, Slc25a4, Slc4a1ap, Sln, Smtnl2, Snw1, Sorbs1, Xdh, Spop, Spsb1, Stac3, Stat1, Stat2,
Stat3, Stmp1, Stradb, Sts, Suclg1, Sult1a1, Sypl1, Tap1, Tcp11l2, Tgoln2, Tmed10, Tmem147, Tmem252, Tmem38a, Tmod1, Tmod4, Tnfrsf12a, Tnni2, Trim72, Tsc22d3, Ttc7b, Txn1, Txnip, Ube2b, Ube2g1,
Ubl3, Ubqln1, Ugp2, Uqcrc2, Uqcrh, Usp18, Usp2, Vamp5, Vdac3, Vegfa, Wars1, Wbp2, Xirp1, Ybx3, Ypel3, Ywhag, Zc3h15-ps3, Zfand6, Zfp36, Zfp36l2, Zfp598

Down-regulated or lower (304):
Abi1, Acaa2, Acadm, Acsl1, Acta1, Acta2, Actl6a, Adora3, Ahdc1, Akr1a1, Akt1, Alas1, Alas2, Alkbh3, Alox15, Anxa1, Anxa5, Apln, Arap1, Arhgap21, Asic3, Atp1b1, Atp5f1d, Atp5mf, Atp5pb,
Babam2, Banf1, Bmal1, Bola3, Bri3, Bsg, Bzw1, C1h11orf58, Calm2, Camk1, Casq2, Cav1, Cavin2, Cavin3, Cbx6, Ccn2, Ccn3, Ccng1, Cdc5l, Cfl1, Chchd3, Cidea, Clns1a, Cnn1, Cog2,
Col14a1, Col4a1, Col4a5, Col5a1, Col5a3, Col6a3, Copa, Copb2, Coq3, Coq7, Cox5a, Cox6a2, Cox7a2l, Cox7b, Cox8b, Crat, Cryab, Csrp1, Ctbp1, Cycs, Dctn5, Dennd5a, Dhrs11, Dkk3, Dlat,
Dlc1, Dmac1, Dnajc15, Dram2, Dsp, Dstn, Dyrk2, Eci3, Eef2, Efnb3, Egln3, Ehd2, Ehd4, Eln, Fabp4, Fam120a, Fblim1, Fbln5, Fbxw5, Fhl2, Fkbp1a, Flna, G0s2, Gask1b, Gclm,
Get4, Gfm1, Ghdc, Gja1, Glod5, Grpel1, Gsta2, Gypc, Hcfc1r1, Hip1, Hipk1, Hk1, Hltf, Hmga2, Hprt1, Hrg, Hspa5, Hspe1, Htra1, Ibsp, Id3, Ift43, Igfbp5, Inha, Inhbe,
Inpp5a, Ints14, Itga7, Itga8, Itgb1bp2, Kank1, Katnbl1, Kgd4, Khk, Kmt2b, Lage3, Lamp1, Ldha, Ldhal1, Lhfpl6, Lix1l, Loxl1, Lrpprc, Lsm5, Ltbp4, Macrod1, Manf, Marcks, Mcee, Mcrip2,
Mef2a, Miga2, Mlip, Mmp15, Mmp2, Mrpl17, Mrpl18, Mrpl28, Mrps14, Mrps16, Mrps5, Msl2, Myadm, Mybpc3, Myh11, Myh9, Myl3, Ndufb10, Ndufb8, Ndufs7, Nedd8, Ngdn, Nid2, Nlgn2, Nrep,
Ntmt1, Osbpl9, P4hb, Pabir1, Pacsin2, Pcolce, Pcsk6, Pdk1, Pecr, Pgam1, Phb2, Phldb1, Phpt1, Pitpnb, Pkdcc, Pkp2, Pla2g5, Plat, Plcg1, Plpp3, Plxnd1, Pmp22, Pnrc2, Popdc2, Postn,
Ppa1, Ppif, Ppp1r14c, Ppp1r18, Ppp2r1b, Prdx2, Prph, Ptgis, Pts, Pttg1ip, Rab3a, Rack1, Raly, Rangrf, Rbbp7, Rbis, Rbpms, Rcn3, RGD1561181, RGD1564906, Rhoc, Rmi1, Rpl10, Rpl10a, Rpl12,
Rpl32, Rpl39, Rps10, Rps15, Rps17, Rps19, Rps6, Rpsa, Rrad, Rtl8a, S100a16, S100a4, Samm50, Schip1, Sdhd, Selenof, Selenop, Serpinh1, Serpini2, Sert1, Shmt2, Slain2, Slc12a7, Slc25a3, Slc4a3,
Smad5, Smim7, Smpd1, Smtn, Snrnp27, Snx3, Sparc, Sparcl1, Spink8, Sptbn1, Stard7, Stmn1, Strn4, Stt3b, Sulf2, Tagln, Tagln2, Tarbp2, Tfrc, Tgm2, Timm10, Timm8a1, Tjp1, Tle5, Tln1,
Tln2, Tmcc2, Tmed2, Tmed7, Tmem126a, Tmem14c, Tmem222, Tmem82, Tnni3, Tnni3k, Tns1, Tpm2, Tpm4, Trak2, Tsc22d4, Tspan12, Tspan3, Tuba1b, Tubb4b, Tubb5, Ucp2, Unc119, Uso1, Wipf1, Xpo7,
Ywhah, Zeb1, Zfp219, Zfp36l1
